Organism: Homo sapiens
Source: Harmonizome dataset Tahoe Therapeutics Tahoe 100M Perturbation Atlas
Set type: drug perturbation
Association: gene-drug perturbation associations by differential expression of gene following drug perturbation
Measurement: gene expression by RNA-seq

Increased expression (100):
- AHNAK (AHNAK nucleoprotein)
- SSBP2 (single stranded DNA binding protein 2)
- CTBP2 (C-terminal binding protein 2)
- HSP90AA1 (heat shock protein 90 alpha family class A member 1)
- CAMTA1 (calmodulin binding transcription activator 1)
- TPT1 (tumor protein, translationally-controlled 1)
- SPTAN1 (spectrin alpha, non-erythrocytic 1)
- EEF1A1 (eukaryotic translation elongation factor 1 alpha 1)
- RPL34 (ribosomal protein L34)
- ITGB1 (integrin subunit beta 1)
- ZNF608 (zinc finger protein 608)
- MYOF (myoferlin)
- MDM2 (MDM2 proto-oncogene)
- H1-4 (H1.4 linker histone, cluster member)
- TRIO (trio Rho guanine nucleotide exchange factor)
- HSPH1 (heat shock protein family H (Hsp110) member 1)
- HNRNPA2B1 (heterogeneous nuclear ribonucleoprotein A2/B1)
- EML4 (EMAP like 4)
- RPS8 (ribosomal protein S8)
- EBNA1BP2 (EBNA1 binding protein 2)
- ITGA6 (integrin subunit alpha 6)
- SRGAP1 (SLIT-ROBO Rho GTPase activating protein 1)
- ZFAND3 (zinc finger AN1-type containing 3)
- TM4SF1 (transmembrane 4 L six family member 1)
- ENO1 (enolase 1)
- IFI16 (interferon gamma inducible protein 16)
- FAT1 (FAT atypical cadherin 1)
- HSPA8 (heat shock protein family A (Hsp70) member 8)
- RPL4 (ribosomal protein L4)
- ARHGEF10 (Rho guanine nucleotide exchange factor 10)
- ALDH3A2 (aldehyde dehydrogenase 3 family member A2)
- KDM3A (lysine demethylase 3A)
- RPL5 (ribosomal protein L5)
- S100A9 (S100 calcium binding protein A9)
- N4BP2L2 (NEDD4 binding protein 2 like 2)
- PGK1 (phosphoglycerate kinase 1)
- JMJD1C (jumonji domain containing 1C)
- KMT2C (lysine methyltransferase 2C)
- MAPK1 (mitogen-activated protein kinase 1)
- BMP2K (BMP2 inducible kinase)
- DIP2C (DIP2 acetate--CoA ligase C (putative))
- PFN1 (profilin 1)
- RPS21 (ribosomal protein S21)
- TOP1 (DNA topoisomerase I)
- MRTFA (myocardin related transcription factor A)
- GSE1 (Gse1 coiled-coil protein)
- ELF2 (E74 like ETS transcription factor 2)
- PABPN1 (poly(A) binding protein nuclear 1)
- RPL12 (ribosomal protein L12)
- RTN4 (reticulon 4)
- FUS (FUS DNA/RNA binding protein)
- EGFR (epidermal growth factor receptor)
- TNRC6B (trinucleotide repeat containing adaptor 6B)
- USP47 (ubiquitin specific peptidase 47)
- SDK1 (sidekick cell adhesion molecule 1)
- BRD10 (bromodomain containing 10)
- S100A4 (S100 calcium binding protein A4)
- GMDS (GDP-mannose 4,6-dehydratase)
- HNRNPH1 (heterogeneous nuclear ribonucleoprotein H1)
- MYO5C (myosin VC)
- HSPB1 (heat shock protein family B (small) member 1)
- LATS2 (large tumor suppressor kinase 2)
- ARID5B (AT-rich interaction domain 5B)
- MATR3 (matrin 3)
- XPO1 (exportin 1)
- MAD1L1 (mitotic arrest deficient 1 like 1)
- MACF1 (microtubule actin crosslinking factor 1)
- STX18 (syntaxin 18)
- UBQLN1 (ubiquilin 1)
- SGMS1 (sphingomyelin synthase 1)
- TRERF1 (transcriptional regulating factor 1)
- RPL35A (ribosomal protein L35a)
- SMG1 (SMG1 nonsense mediated mRNA decay associated PI3K related kinase)
- RPL23 (ribosomal protein L23)
- USP3 (ubiquitin specific peptidase 3)
- SFTPA2 (surfactant protein A2)
- DNAJB6 (DnaJ heat shock protein family (Hsp40) member B6)
- DDX39B (DExD-box helicase 39B)
- CTTN (cortactin)
- MSI2 (musashi RNA binding protein 2)
- RPLP2 (ribosomal protein lateral stalk subunit P2)
- B4GALT5 (beta-1,4-galactosyltransferase 5)
- RPS17 (ribosomal protein S17)
- TSC22D2 (TSC22 domain family member 2)
- RPS25 (ribosomal protein S25)
- RPL36A (ribosomal protein L36a)
- SEPTIN9 (septin 9)
- PLEKHB2 (pleckstrin homology domain containing B2)
- RYBP (RING1 and YY1 binding protein)
- SMCHD1 (structural maintenance of chromosomes flexible hinge domain containing 1)
- KLHDC4 (kelch domain containing 4)
- HOOK2 (hook microtubule tethering protein 2)
- RHEB (Ras homolog, mTORC1 binding)
- OGT (O-linked N-acetylglucosamine (GlcNAc) transferase)
- UIMC1 (ubiquitin interaction motif containing 1)
- UBR3 (ubiquitin protein ligase E3 component n-recognin 3)
- CSNK1D (casein kinase 1 delta)
- RPL31 (ribosomal protein L31)
- RPS19 (ribosomal protein S19)
- TAF4 (TATA-box binding protein associated factor 4)

Decreased expression (100):
- VCL (vinculin)
- NBEA (neurobeachin)
- RBMS3 (RNA binding motif single stranded interacting protein 3)
- IMMP2L (inner mitochondrial membrane peptidase subunit 2)
- ZBTB20 (zinc finger and BTB domain containing 20)
- TMSB4X (thymosin beta 4 X-linked)
- ADAM10 (ADAM metallopeptidase domain 10)
- SCD (stearoyl-CoA desaturase)
- B3GALT1 (beta-1,3-galactosyltransferase 1)
- NFAT5 (nuclear factor of activated T cells 5)
- ENOX1 (ecto-NOX disulfide-thiol exchanger 1)
- DPYD (dihydropyrimidine dehydrogenase)
- SOX6 (SRY-box transcription factor 6)
- SBF2 (SET binding factor 2)
- GBE1 (1,4-alpha-glucan branching enzyme 1)
- TAS2R14 (taste 2 receptor member 14)
- MKI67 (marker of proliferation Ki-67)
- INPP4B (inositol polyphosphate-4-phosphatase type II B)
- ANK2 (ankyrin 2)
- LDHA (lactate dehydrogenase A)
- LPP (LIM domain containing preferred translocation partner in lipoma)
- CACNB4 (calcium voltage-gated channel auxiliary subunit beta 4)
- PKM (pyruvate kinase M1/2)
- METTL15 (methyltransferase 15, mitochondrial 12S rRNA N4-cytidine)
- MINDY2 (MINDY lysine 48 deubiquitinase 2)
- GCNT1 (glucosaminyl (N-acetyl) transferase 1)
- SQSTM1 (sequestosome 1)
- HSP90B1 (heat shock protein 90 beta family member 1)
- TMEM65 (transmembrane protein 65)
- CENPF (centromere protein F)
- HDLBP (high density lipoprotein binding protein)
- ZEB1 (zinc finger E-box binding homeobox 1)
- CPED1 (cadherin like and PC-esterase domain containing 1)
- MYCBP2 (MYC binding protein 2)
- HSP90AB1 (heat shock protein 90 alpha family class B member 1)
- TXNRD1 (thioredoxin reductase 1)
- LUC7L3 (LUC7 like 3 pre-mRNA splicing factor)
- DENND1A (DENN domain containing 1A)
- VPS13B (vacuolar protein sorting 13 homolog B)
- ZCCHC7 (zinc finger CCHC-type containing 7)
- SERPINB1 (serpin family B member 1)
- EFNA5 (ephrin A5)
- TPM4 (tropomyosin 4)
- SPATS2L (spermatogenesis associated serine rich 2 like)
- TJP1 (tight junction protein 1)
- PLCE1 (phospholipase C epsilon 1)
- NAV2 (neuron navigator 2)
- PAFAH1B1 (platelet activating factor acetylhydrolase 1b regulatory subunit 1)
- PHF3 (PHD finger protein 3)
- LARS1 (leucyl-tRNA synthetase 1)
- YEATS2 (YEATS domain containing 2)
- FER (FER tyrosine kinase)
- STAT1 (signal transducer and activator of transcription 1)
- AHI1 (Abelson helper integration site 1)
- SLC38A2 (solute carrier family 38 member 2)
- DGKH (diacylglycerol kinase eta)
- BABAM2 (BRISC and BRCA1 A complex member 2)
- EIF3A (eukaryotic translation initiation factor 3 subunit A)
- PLEKHA4 (pleckstrin homology domain containing A4)
- MEIS2 (Meis homeobox 2)
- GAPDH (glyceraldehyde-3-phosphate dehydrogenase)
- CDC42BPA (CDC42 binding protein kinase alpha)
- PNISR (PNN interacting serine and arginine rich protein)
- NSD1 (nuclear receptor binding SET domain protein 1)
- B2M (beta-2-microglobulin)
- EXOC4 (exocyst complex component 4)
- PKP4 (plakophilin 4)
- ADNP (activity dependent neuroprotector homeobox)
- TTC3 (tetratricopeptide repeat domain 3)
- DIAPH3 (diaphanous related formin 3)
- EIF4G3 (eukaryotic translation initiation factor 4 gamma 3)
- MLIP (muscular LMNA interacting protein)
- ERO1A (endoplasmic reticulum oxidoreductase 1 alpha)
- RAB6A (RAB6A, member RAS oncogene family)
- PPM1L (protein phosphatase, Mg2+/Mn2+ dependent 1L)
- CYFIP1 (cytoplasmic FMR1 interacting protein 1)
- CAMK1D (calcium/calmodulin dependent protein kinase ID)
- CEP350 (centrosomal protein 350)
- DIAPH2 (diaphanous related formin 2)
- TANC2 (tetratricopeptide repeat, ankyrin repeat and coiled-coil containing 2)
- PHLDA1 (pleckstrin homology like domain family A member 1)
- MLLT3 (MLLT3 super elongation complex subunit)
- SF3B1 (splicing factor 3b subunit 1)
- TCF12 (transcription factor 12)
- ZMYM2 (zinc finger MYM-type containing 2)
- PTTG1IP (PTTG1 interacting protein)
- ZRANB2 (zinc finger RANBP2-type containing 2)
- DSTN (destrin, actin depolymerizing factor)
- OSMR (oncostatin M receptor)
- PATJ (PATJ crumbs cell polarity complex component)
- SIPA1L1 (signal induced proliferation associated 1 like 1)
- RFX3 (regulatory factor X3)
- HNRNPU (heterogeneous nuclear ribonucleoprotein U)
- TMEM41B (transmembrane protein 41B)
- PIK3CB (phosphatidylinositol-4,5-bisphosphate 3-kinase catalytic subunit beta)
- EIF2S2 (eukaryotic translation initiation factor 2 subunit beta)
- ANP32B (acidic nuclear phosphoprotein 32 family member B)
- CCNL1 (cyclin L1)
- PPP4R3B (protein phosphatase 4 regulatory subunit 3B)
- CDC73 (cell division cycle 73)

Set: Anethole trithione_SNU-1
Anethole trithione perturbation in SNU-1 cell line (Tahoe Therapeutics)
